Organism: Homo sapiens
Source: Enrichr library LINCS L1000 Chem Pert
Set type: genes differentially expressed after treatment with a drug or compound
Resource: https://clue.io/

Up-regulated or higher (61):
- ADA2 (adenosine deaminase 2)
- ADD3 (adducin 3)
- ALDH3A2 (aldehyde dehydrogenase 3 family member A2)
- ANXA3 (annexin A3)
- AQP1 (aquaporin 1 (Colton blood group))
- BBOX1 (gamma-butyrobetaine hydroxylase 1)
- BHLHE40 (basic helix-loop-helix family member e40)
- BLNK (B cell linker)
- C3 (complement C3)
- CERS6 (ceramide synthase 6)
- CHI3L1 (chitinase 3 like 1)
- CLDN10 (claudin 10)
- CPE (carboxypeptidase E)
- CST3 (cystatin C)
- E2F2 (E2F transcription factor 2)
- EDN1 (endothelin 1)
- EGR1 (early growth response 1)
- EIF5A (eukaryotic translation initiation factor 5A)
- EMX2 (empty spiracles homeobox 2)
- FGFR3 (fibroblast growth factor receptor 3)
- FKBP1A (FKBP prolyl isomerase 1A)
- FOS (Fos proto-oncogene, AP-1 transcription factor subunit)
- FOSB (FosB proto-oncogene, AP-1 transcription factor subunit)
- FXYD2 (FXYD domain containing ion transport regulator 2)
- GLG1 (golgi glycoprotein 1)
- GSTA1 (glutathione S-transferase alpha 1)
- GUCY1A1 (guanylate cyclase 1 soluble subunit alpha 1)
- H1-10 (H1.10 linker histone)
- HAMP (hepcidin antimicrobial peptide)
- HLA-DQA1 (major histocompatibility complex, class II, DQ alpha 1)
- ID2 (inhibitor of DNA binding 2)
- IER3 (immediate early response 3)
- IFITM2 (interferon induced transmembrane protein 2)
- IGFBP2 (insulin like growth factor binding protein 2)
- IMPA2 (inositol monophosphatase 2)
- KRT18 (keratin 18)
- KRT8 (keratin 8)
- LTA4H (leukotriene A4 hydrolase)
- MGP (matrix Gla protein)
- NEBL (nebulette)
- NFIL3 (nuclear factor, interleukin 3 regulated)
- NHERF1 (NHERF family PDZ scaffold protein 1)
- NMU (neuromedin U)
- NPTX2 (neuronal pentraxin 2)
- PAPSS1 (3'-phosphoadenosine 5'-phosphosulfate synthase 1)
- PCDH17 (protocadherin 17)
- PECAM1 (platelet and endothelial cell adhesion molecule 1)
- PLAGL1 (PLAG1 like zinc finger 1)
- PPT1 (palmitoyl-protein thioesterase 1)
- RGCC (regulator of cell cycle)
- RGS5 (regulator of G protein signaling 5)
- RNF130 (ring finger protein 130)
- SCNN1A (sodium channel epithelial 1 subunit alpha)
- SELENOP (selenoprotein P)
- SPON1 (spondin 1)
- TES (testin LIM domain protein)
- TFPI (tissue factor pathway inhibitor)
- TM4SF1 (transmembrane 4 L six family member 1)
- TMEM230 (transmembrane protein 230)
- TNFSF10 (TNF superfamily member 10)
- WASF1 (WASP family member 1)

Down-regulated or lower (91):
ABL1, ADM, ADO, ADRB2, ARHGEF2, AURKB, BAZ1A, BIRC3, CBLB, CBR3, CCL5, CCNE2, CCNF, CD8A, CDCA4, CHSY1, COL5A1, CXCL13, DDIT4, DKK1, DNAJB1, DOCK10, DUSP4, DUSP5, EHD1,
EIF5, ENAH, EPB41L3, FHL2, FOSL1, FOXO1, FZD7, GATA3, GCH1, GFPT2, GPRC5A, GRWD1, GSPT2, GZMA, HAS2, HBB, HLA-DPA1, HMGA2, HMOX1, ICAM1, IER5, IGHD, JCHAIN, JMJD6, KCTD5,
KYNU, LHFPL2, MAP2K3, MARCKS, MKNK2, NELL2, NRBF2, NUP62, PDGFA, PPIF, PTGES, PTX3, RELB, RGS2, RND3, RRAS2, RUNX3, SCGB1D2, SCGB2A2, SLC20A1, SLC30A1, SLC5A3, SLC7A1, SMAD3, SMAD7,
SNX11, SPOCK1, STX1A, SUV39H1, SYNCRIP, SYNJ2, TBX3, TGFBR3, TIMM9, TIPARP, UGDH, UPP1, VEGFA, ZEB2, ZMIZ1, ZNF22

Gene list: LJP006 HME1 3H-linifanib-3.33
